Organism: Homo sapiens
Source: Enrichr library LINCS L1000 Chem Pert
Set type: genes differentially expressed after treatment with a drug or compound
Resource: https://clue.io/

Up-regulated or higher (212):
ARMH3, PMM2, MELK, ITCH, PTPRJ, CD80, DBP, MAB21L1, ULK2, RETREG2, ALDH7A1, GRM5, GTPBP8, DTX2, ASCC3, ACTG1, TGM2, ALPG, TEAD3, CAPN9, ASCL3, NRF1, DNAH6, TRIB3, DPYSL4,
ANKRD2, NOL3, COPS8, HNRNPA3, ATP6V1A, EPM2A, NTRK2, FGA, WASHC3, ABR, ALOX5AP, NPAS1, COQ8A, AKT1, IKBKE, CDKN2D, ITPR3, ARTN, CLU, DPT, CEP68, GFPT2, AKAP6, ENSA, FUBP1,
DCAF11, FAM50A, CCKAR, TBC1D31, CORT, EPS8, AKAP13, CLOCK, KCNAB1, ACBD3, BAIAP3, APIP, PAF1, CLEC16A, CD8B, ATP8B2, RASGRF1, MAPKAPK5, AGPAT4, AHCYL2, CD47, KLHL26, CCNA2, MTCL1, NRTN,
COL2A1, ESYT1, AKAP17A, P2RY14, FGF18, CASKIN2, ITIH4, ANK1, CCDC25, LAMA2, CDH2, FLT1, ARHGEF18, HPCAL4, DDR2, CEP85, ADCK2, ETAA1, EIF1AX, TIPARP, COX7A2, RSU1, SPAG7, IL27RA, ABI2,
IGFBP1, ITGB3, GJB3, AURKA, COPZ1, WNT7A, SNX6, IER3IP1, CCDC15, CYLD, COTL1, GINS3, IL17RB, DKFZP434A062, RNMT, GHRHR, KNG1, AP3S2, CILP, CWC25, MEST, SASH3, ODAD2, IKBKB, ZNF395,
ARID1A, AGPAT3, PNLIPRP2, BTBD7, NUDT2, EPHB1, NR3C2, P2RY2, NEU2, FLNA, SMAD3, NPBWR2, DRD1, HADHA, POGLUT2, KAT8, NR2F6, GFAP, IL12A, APLNR, ACKR4, SYTL2, CHRNA2, HOXB8, HES1,
ATP5PD, FGFR3, CANT1, DENR, BABAM2, CYP2A7, ADGRV1, PRKCI, VAMP1, CDC14B, CYP2D6, GAS7, B4GALT3, CIB2, ABCC6, ALDH2, GRN, BTD, MIA2, BMP3, NPHP4, KRT31, ZNF821, ENPP1, ELK1,
IFT81, ATP6V0A1, COL4A3, PRB1, WSB2, ADAMTS8, DOCK2, AP1S2, CCL18, BCAP29, JMJD7, AFF1, CAPRIN1, TOR1AIP1, TMEM230, REEP4, CRYGB, GRK6, ARL3, GSTZ1, APOE, ALPK1, HLA-DRA, FAM53B, FGFR4,
CRBN, KDM4A, CLN3, BAX, BCKDHB, NR3C1, ADD3, GCLC, IGHM, IDH3A, ACSBG1, PSG1

Down-regulated or lower (93):
ABCA1, ABHD2, AIP, AKR1C1, ALOX12, APOM, ATF4, ATP2B2, ATP8B4, AURKA, BATF, BCL7A, BLTP2, C8A, CALU, CAMK2G, CASC3, CASP1, CCN2, CCND3, CCR9, CDC42, CDK5R1, CHI3L1, CLASRP,
CLINT1, CLPTM1, COL6A1, CPSF6, CREBL2, CSRP2, CTBP2, CTBS, CYLD, CYP7B1, DDX10, DDX5, DIP2C, DLGAP1, DOC2B, DPP6, DSCC1, EDEM3, EED, EIF3M, ETV6, EXTL3, FAM131B, FKBP4, FTCD,
GABBR2, GFPT1, GGTLC2, GRIN2C, H4C5, HAUS5, HINT1, HPX, HRH3, HS3ST1, HSP90AB1, HTR3A, IFNA2, IGHM, IGLV2-23, IQSEC3, JPT2, KLHL21, LRRC15, MBOAT7, MRPL19, OPLAH, PGRMC1, PIERCE1, PLCB3,
PPP1R17, RASA1, RFX5, RIDA, SEC61A2, SESN1, SLF2, SMNDC1, SNTB2, ST6GAL1, STAT1, TNIP1, TRMT13, URI1, VIPAS39, XPO7, ZBTB35, ZNF451

Gene list: CPC006 VCAP 6H-BRD-K53903639-80.0
